Organism: Homo sapiens
Source: Enrichr library LINCS L1000 Chem Pert
Set type: genes differentially expressed after treatment with a drug or compound
Resource: https://clue.io/

Up-regulated or higher (140):
- ABCG1 (ATP binding cassette subfamily G member 1)
- ABRAXAS2 (abraxas 2, BRISC complex subunit)
- ACKR4 (atypical chemokine receptor 4)
- ACOX2 (acyl-CoA oxidase 2)
- ACOX3 (acyl-CoA oxidase 3, pristanoyl)
- ADAMTS2 (ADAM metallopeptidase with thrombospondin type 1 motif 2)
- AKAP9 (A-kinase anchoring protein 9)
- ALDH9A1 (aldehyde dehydrogenase 9 family member A1)
- ALDOA (aldolase, fructose-bisphosphate A)
- ALDOB (aldolase, fructose-bisphosphate B)
- ANGEL2 (angel homolog 2)
- ANKRA2 (ankyrin repeat family A member 2)
- APBB2 (amyloid beta precursor protein binding family B member 2)
- APOE (apolipoprotein E)
- ARHGAP28 (Rho GTPase activating protein 28)
- ARPP19 (cAMP regulated phosphoprotein 19)
- ARRB2 (arrestin beta 2)
- ART3 (ADP-ribosyltransferase 3 (inactive))
- ATN1 (atrophin 1)
- ATP6V0A1 (ATPase H+ transporting V0 subunit a1)
- ATP6V0A2 (ATPase H+ transporting V0 subunit a2)
- BABAM2 (BRISC and BRCA1 A complex member 2)
- BBS1 (Bardet-Biedl syndrome 1)
- BEX4 (brain expressed X-linked 4)
- BFSP2 (beaded filament structural protein 2)
- BICC1 (BicC family RNA binding protein 1)
- BMP15 (bone morphogenetic protein 15)
- BRIP1 (BRCA1 interacting DNA helicase 1)
- BTD (biotinidase)
- C11orf71 (chromosome 11 open reading frame 71)
- C14orf93 (chromosome 14 open reading frame 93)
- C9orf40 (chromosome 9 open reading frame 40)
- CA12 (carbonic anhydrase 12)
- CA14 (carbonic anhydrase 14)
- CA5BP1 (carbonic anhydrase 5B pseudogene 1)
- CAPRIN1 (cell cycle associated protein 1)
- CCDC144A (coiled-coil domain containing 144A)
- CCDC59 (coiled-coil domain containing 59)
- CCKBR (cholecystokinin B receptor)
- CCL18 (C-C motif chemokine ligand 18)
- CCNA1 (cyclin A1)
- CCNA2 (cyclin A2)
- CD68 (CD68 molecule)
- CD8B (CD8 subunit beta)
- CDKN2A (cyclin dependent kinase inhibitor 2A)
- CFH (complement factor H)
- CHMP4A (charged multivesicular body protein 4A)
- CHRDL1 (chordin like 1)
- CLCN7 (Cl-/H+ antiporter 7)
- CLEC1B (C-type lectin domain family 1 member B)
- COCH (cochlin)
- COL18A1 (collagen type XVIII alpha 1 chain)
- COL1A1 (collagen type I alpha 1 chain)
- COMT (catechol-O-methyltransferase)
- COPS7B (COP9 signalosome subunit 7B)
- COPS8 (COP9 signalosome subunit 8)
- CPNE6 (copine 6)
- CRISP1 (cysteine rich secretory protein 1)
- CUL3 (cullin 3)
- CUL4A (cullin 4A)
- CXCL3 (C-X-C motif chemokine ligand 3)
- CYP1A2 (cytochrome P450 family 1 subfamily A member 2)
- CYP2A7 (cytochrome P450 family 2 subfamily A member 7)
- CYP3A43 (cytochrome P450 family 3 subfamily A member 43)
- DCUN1D4 (defective in cullin neddylation 1 domain containing 4)
- DGCR8 (DGCR8 microprocessor complex subunit)
- DHRS12 (dehydrogenase/reductase 12)
- DLGAP2 (DLG associated protein 2)
- DNAH3 (dynein axonemal heavy chain 3)
- DNAJB1 (DnaJ heat shock protein family (Hsp40) member B1)
- DRD1 (dopamine receptor D1)
- DSG2 (desmoglein 2)
- DST (dystonin)
- EDA (ectodysplasin A)
- ELAVL4 (ELAV like RNA binding protein 4)
- ELOC (elongin C)
- ESRRA (estrogen related receptor alpha)
- EXOC7 (exocyst complex component 7)
- EXOG (exo/endonuclease G)
- FAH (fumarylacetoacetate hydrolase)
- FBXL14 (F-box and leucine rich repeat protein 14)
- FBXO24 (F-box protein 24)
- GADD45A (growth arrest and DNA damage inducible alpha)
- GALK2 (galactokinase 2)
- GBE1 (1,4-alpha-glucan branching enzyme 1)
- GGA2 (golgi associated, gamma adaptin ear containing, ARF binding protein 2)
- GNA14 (G protein subunit alpha 14)
- GNB5 (G protein subunit beta 5)
- GNG10 (G protein subunit gamma 10)
- GORASP2 (golgi reassembly stacking protein 2)
- GTSE1 (G2 and S-phase expressed 1)
- GUCY1B2 (guanylate cyclase 1 soluble subunit beta 2 (pseudogene))
- GULP1 (GULP PTB domain containing engulfment adaptor 1)
- GYG2 (glycogenin 2)
- GYPA (glycophorin A (MNS blood group))
- HERC6 (HECT and RLD domain containing E3 ubiquitin protein ligase family member 6)
- HES1 (hes family bHLH transcription factor 1)
- HSPH1 (heat shock protein family H (Hsp110) member 1)
- IGHM (immunoglobulin heavy constant mu)
- ISOC1 (isochorismatase domain containing 1)
- ITFG1 (integrin alpha FG-GAP repeat containing 1)
- ITGB4 (integrin subunit beta 4)
- KCNA2 (potassium voltage-gated channel subfamily A member 2)
- KSR1 (kinase suppressor of ras 1)
- MAP3K4 (mitogen-activated protein kinase kinase kinase 4)
- MELK (maternal embryonic leucine zipper kinase)
- MLLT11 (MLLT11 transcription factor 7 cofactor)
- NABP2 (nucleic acid binding protein 2)
- NAXD (NAD(P)HX dehydratase)
- NCR3 (natural cytotoxicity triggering receptor 3)
- NPM1 (nucleophosmin 1)
- NPY (neuropeptide Y)
- NUDCD3 (NudC domain containing 3)
- PAGR1 (PAXIP1 associated glutamate rich protein 1)
- PATZ1 (POZ/BTB and AT hook containing zinc finger 1)
- PDIA5 (protein disulfide isomerase family A member 5)
- PGM1 (phosphoglucomutase 1)
- PLS1 (plastin 1)
- POU5F1P4 (POU class 5 homeobox 1 pseudogene 4)
- PPIG (peptidylprolyl isomerase G)
- PRCP (prolylcarboxypeptidase)
- PSEN1 (presenilin 1)
- PTPRC (protein tyrosine phosphatase receptor type C)
- REEP4 (receptor accessory protein 4)
- RETREG2 (reticulophagy regulator family member 2)
- RNH1 (ribonuclease/angiogenin inhibitor 1)
- SOX4 (SRY-box transcription factor 4)
- STX1A (syntaxin 1A)
- TAF7L (TATA-box binding protein associated factor 7 like)
- TGM2 (transglutaminase 2)
- TSR3 (TSR3 ribosome maturation factor)
- VCAM1 (vascular cell adhesion molecule 1)
- VWA7 (von Willebrand factor A domain containing 7)
- XK (X-linked Kx blood group antigen, Kell and VPS13A binding protein)
- ZC3H7B (zinc finger CCCH-type containing 7B)
- ZNF586 (zinc finger protein 586)
- ZNF821 (zinc finger protein 821)
- ZNF83 (zinc finger protein 83)
- ZNF862 (zinc finger protein 862)
- ZNF91 (zinc finger protein 91)

Down-regulated or lower (132):
FASN, PGAM1, JMJD6, JPT2, AMACR, TBC1D1, RAC2, CASP3, DNASE2, NUP93, EPS8, ATP2B1, CROCC, BBS7, BMP4, RBM48, CAMK2B, GPAA1, TRIO, PNMA2, SPTAN1, CASP10, CHL1, DMAC2L, EFCAB11,
AP1M2, NCR1, DAXX, DNAJC6, ADM, DDX3X, DCAF11, SH3BP5, SGF29, SYDE1, PGGT1B, SMNDC1, ZNF148, DIP2C, L1CAM, CTRL, CISD1, HK2, CDHR1, DPH5, GOLPH3, CACNA1I, ERLIN1, P3H2, NPBWR2,
ASGR1, TP53BP1, HILPDA, FBXO11, BMP7, CYP2A7P1, DCAF8, AKR1C1, DPYSL3, KBTBD2, BFSP1, GLRX, HFE, GABRB3, ABCF2, GART, FZD2, GARRE1, LILRA2, XBP1, CRY2, ALX3, CDH3, INO80B, NUP214,
KDELR2, MYO1F, SUB1, METRN, CLEC4M, B3GALT1, CDC14A, MIF, GJD2, TRMT5, RRN3, FGA, OR7C1, ELAC1, PMP22, ABHD2, INTS9, FDFT1, TCF7, PCLAF, FOXI1, BLK, WASHC3, BBIP1, ARID4B,
MOG, PAN2, APEH, TUBB6, ZNF232, ATXN1, ASMT, NUSAP1, OSBPL1A, OGT, KCNK5, CD63, RECK, BAHCC1, BHLHE40, EHD2, KNG1, KRT8P12, SEC61B, EPAS1, DUSP1, ATP6V0C, ITCH, NUS1P3, PHKB,
MPP3, CCL18, ADD3, HLA-DOA, BIN1, MST1R, CALY

Gene set: CPC001 HCC515 6H-vorinostat-10.0
